Organism: Homo sapiens
Source: Enrichr library RNAseq Automatic GEO Signatures Human
Set type: genes differentially expressed between conditions of a GEO RNA-seq study

Up-regulated or higher (250):
ABCG2 ADGRL2 ADGRL3 AHCY AMER1 AP3M2 AP5S1 ARHGAP18 ARMCX2 ARPIN ATP5MC1 ATP5MC2 B4GALT3 BCS1L BOP1 BRIP1 BRIX1 BTN3A2 BYSL C11orf24 C1QBP C5orf22 CAVIN3 CCDC138 CCDC97
CD96 CD99L2 CDC23 CDC42EP3 CDK15 CENPE CENPN CHAF1A CHEK1 CHERP CHRAC1 CNTN1 CNTNAP3 CS DCAF4 DDX10 DDX21 DHX9 DNMBP DNPEP DSN1 DTD1 DTL DYNLT2B E2F4
E2F5 EEF1D EFNB2 EHD4 EIF2B3 ELAC2 EME1 ENPP1 ERI2 ERLIN1 ESF1 FANCD2 FANCG FBXO5 FIBP FJX1 FOXP1 FOXRED2 FUBP1 FZD8 GABPB2 GALNT7 GAS7 GEMIN5 GJA1
GNB4 GPAA1 GPS2 GRWD1 HASPIN HAUS7 HFE HLA-F HLCS HMGB1 HMGN2 ICE2 IFT52 IFTAP INTS13 IRAK1 JPH1 KCNIP3 KCTD15 KIF20A KLF2 LGALS1 LGR4 LYRM7 MARCKSL1
MAZ MBNL3 MCM4 MCM5 MED22 MELK MGST1 MLH1 MLPH MRM1 MRPL35 MRPL42 MRPS15 MRPS30 MRPS7 MRTO4 MTBP MUC5AC MYBL2 MYEOV MYL9 NASP NHEJ1 NLE1 NME2
NMT1 NOB1 NOC3L NPM3 NQO1 NR2C2AP NREP NT5C NUP43 NUP62 OLFML2A ORC3 OTULINL PABPN1 PALLD PALS2 PARP1 PCDHGB1 PDE7B PFAS PHC2 PHF6 PHLDB2 PIEZO2 PIGZ
PLAAT4 PLAGL2 PLEC PLEKHB1 PLK2 PLPP3 PLS1 PMF1 POLD2 POLR1A POLR1B POLR1E POLR3G POP5 PPAN PPRC1 PRPF4 PSMB9 PSMC3IP PTPRJ PTPRN2 PUS1 QRSL1 QTRT1 RABL3
RAVER1 RBM12 REEP3 RHNO1 RNF26 ROR1 RPL10A RPL12P38 RPL22L1 RPP40 RPRD1A RPS11 RPS20 RRM2 RRP12 RRP8 RRS1 RTL8A SAP130 SCG2 SDSL SEPTIN10 SF3A3 SGCZ SINHCAF
SIX1 SKA3 SLC37A2 SLC39A7 SLC6A9 SLC7A1 SMPD4 SMYD5 SPOCK3 SPTLC3 SSRP1 ST6GAL1 STK17A STYX SUSD5 TAP2 TBXAS1 TCOF1 THBS1 THG1L TK1 TLR3 TMEM163 TMEM201 TMTC4
TOMM40 TOMM6 TOP2A TPM4 TRIM14 TTC5 TUBA1B TWNK URB1 URB2 UTP15 UTP20 VIM VIPR1 VPS45 WARS2 WDR43 WIPF1 ZBED3 ZBTB2 ZFP36L2 ZNF202 ZNF239 ZNF703 ZWILCH

Down-regulated or lower (250):
A4GALT, ABHD12, ABL2, AC245100.1, ADAMTSL4, AFF1, AFF4, AGRN, ANKRD13D, ANKRD46, ARAP1, ARFGAP1, ARID3A, ARMC7, ARVCF, ASS1, ATG4A, ATOSA, ATP6AP1, ATP6V1B2, BACH1, BAIAP3, BATF, BEST3, BMF,
BMP2K, BMPER, BRSK1, C12orf57, C1orf198, CASTOR2, CASTOR3P, CATSPERG, CCDC117, CD9, CEMIP2, CEP350, CEP85L, CHRNB1, CHST3, CORO7, CPA4, CPEB3, CPSF1, CREBRF, CSF2RB, DCAF8, DCP2, DESI2, DLL4,
DNAJB11, DNASE2, DOCK9, DPP4, DRAM1, DSTYK, DUSP1, DUSP8, DYSF, EFNA1, EML6, ENTPD7, EPB41, EPG5, EPHB2, ERC1, ERCC6, FADS3, FAM135A, FDFT1, FEZF1, FGFR1OP2, FLI1, FLNC, FNIP1,
FOXO4, FSTL3, GARRE1, GCH1, GDPD5, GLIS2, GOLGA2, GOLGA2P5, GPR137, GRB2, H2AC6, H2BC12, H2BC12L, H2BC15, H2BC18, H2BC5, H2BC6, H3C10, HELZ2, HEXIM1, HKDC1, IFIT1, IFIT3, IFT20, IGDCC4,
IL1RAP, IL1RAPL1, IL7R, IRF9, JAG2, JPH2, KBTBD8, KISS1, KLHL28, KSR1, LAMA2, LAMP1, LATS2, LBH, LCOR, LMBR1L, LONRF3, LRP1, LRRC8E, LY96, M6PR, MADD, MAFK, MAN1A1, MAP4K5,
MARCHF4, MFGE8, MGAT4A, MIA3, MIB2, MOSPD1, MPZL3, MRPL34, MSLN, NACC2, NAPA, NATD1, NAV2, NF1, NFKBIE, NLRP1, NLRP10, ORMDL3, OSBPL2, OSER1, OTUD3, PANX1, PBX3, PDGFB, PDGFRB,
PDZD2, PELI1, PGM2, PI4KB, PIM1, PKP3, PLAAT3, PLEKHA8, PLEKHB2, PLPPR2, PPARD, PPFIA1, PPP1R26, PPP2R5A, PRDX5, PROS1, PRXL2A, PSAP, RAB17, RAB3D, RALGPS1, RASGRP3, RBM24, RFPL4A, RHOD,
RHOF, RHOQ, RNF103, RNF169, RP11-175P13.3, RP11-403F21.4, RP13-104F24.1, SBNO1, SBNO2, SCML1, SCYL1, SDF2L1, SEL1L3, SEMA6D, SERINC2, SGMS2, SGSH, SH3BP5L, SHANK2, SLC12A4, SLC26A11, SLC2A3, SLC9A3, SMIM15, SOX13,
SPPL3, SSU72, ST13, STARD3, STARD4, STIM2, STING1, STK38, SUN1, SYVN1, TBC1D22B, TBC1D9, TDRD7, TENT5B, TFE3, TGFBR3, TLR4, TMBIM1, TMCC1, TMEM127, TMEM129, TMEM185A, TMEM236, TMEM63B, TNXB,
TOLLIP, TOM1, TP53INP1, TRAPPC6B, TRPV2, TTC9, UBN2, UBTD1, WDR37, WDR47, WHAMM, YOD1, YPEL3, ZCCHC3, ZFP36, ZFYVE1, ZNF254, ZNF264, ZNF350, ZNF438, ZNF468, ZNF517, ZNF600, ZNF622, ZNF91

Gene set: Transcriptome Profile Zip7 Knockdown GSE155437 1
Study: GSE155437
